Organism: Homo sapiens
Source: CM4AI KOLF21J CRISPRi Gene Perturbation Atlas, Harmonizome

Up-regulated genes (241):
ABCG8 ACAA1 ACER1 ACTL7A ADCY4 ADGB ADGRF4 ALDH3A1 ANKS4B ANXA1 AOC1 AP1S1 APLN APOBEC4 APOL6 ARGFX ARHGDIG ASB10 ASGR2 ASIC3 ATOH7 ATP1A4 BLOC1S2 BPTF BRK1
BRMS1 BTG2 C11orf91 C1orf105 C1QTNF9 C2orf66 C2orf78 CA5A CACNA1H CALM2 CAMK2N2 CCDC27 CCDC83 CCNI2 CCR7 CCR8 CD164L2 CD200R1 CDH10 CFAP206 CFAP97D2 CFP CISH CLEC4G CLTRN
CMTM5 CNTN6 COA6 COL6A6 CRYBA4 CSNK2A3 CST7 CTC1 CYP2A6 DAPP1 DDI2 DIDO1 DNASE1L2 DUSP11 EFCC1 EGR2 EMB ENTPD1 EPS15L1 ERAP2 ETV7 EXOSC1 F2 FABP9 FAM209A
FAM216B FBXO40 FBXO47 FIBP FOXR1 FRMPD2 FRS3 FSTL1 GADD45B GCGR GDF9 GFI1B GGN GML GNG8 GNGT2 GOLGA8N GPR61 GPT GRIN3B GRXCR1 HCST HNF1B HPF1 HTR5A
IDUA IGFL3 IKZF1 IL1A IRX1 ISM2 IZUMO3 KCNE2 KCNIP3 KCNJ1 KIF12 KLF1 KLHL7 KLK14 KLK3 KLK5 KLK7 KRT86 LAMP5 LANCL3 LIPF LITAFD LMNTD1 LPAR4 LPGAT1
LY6K MAGEA9 MAGED4 MAK MBOAT4 MED23 MEIOC MEOX1 MGST1 MMP13 MNX1 MRC1 MTCH2 NDST4 NETO2 NIM1K NKX6-1 NKX6-3 NME7 NPAS3 NPB NPIPA8 NR1I3 OCM OLIG3
OR51B5 OR6B1 ORM2 PADI3 PAGE4 PAX5 PCDHB1 PHOSPHO1 PHOX2A PIGZ PITX3 PLA2G12B PLCH2 PODN POTEJ PRAP1 PRM1 PRPF38B PSME2 PTPRH PTS RAG1 RAP1B RASA4B RCN2
RMDN1 RNF222 RP1 RSPH4A SAC3D1 SCGB3A1 SCRT2 SERPINB3 SETSIP SHISA8 SHROOM1 SLC10A6 SLC17A7 SLC5A5 SLC6A2 SLCO1B3 SLITRK6 SLURP2 SMIM22 SNAI2 SNRNP35 SNX31 SOHLH1 SOX21 SPATA31C2
SPINK13 SPINK14 SPINT3 STEAP1 STYXL2 SUPT20HL2 SYT15 TAF7L TARBP2 TAS2R46 TBC1D17 TBX10 TGM6 THAP3 TMEM200C TMEM238L TMEM86B TMIGD1 TMPRSS11F TMSB15B TMSB4X TNFSF13 TRMT2A TRPC7 TSPAN32
TTC9B TUBA1A TUBGCP2 TUSC3 U2SURP UEVLD UGT2B7 USP40 WFDC9 WNT8B WNT9B ZIC4 ZNF12 ZNF280A ZNF474 ZPBP

Silenced gene: SSR4
